Organism: Homo sapiens
Source: Enrichr library LINCS L1000 Chem Pert Consensus Sigs
Set type: genes differentially expressed after treatment with a drug or compound
Resource: https://maayanlab.cloud/sigcom-lincs/#/Download

Up-regulated or higher (247):
EIF5, ME2, ADH1C, TUBB3, FGG, CLIC4, SFTPA2, GOLIM4, ID1, GPC3, GTF2H4, IL1RN, NUP62, NDN, GASK1B, IGF1, SLC25A24, SFPQ, MMP19, MAGEA3, MSX1, JUNB, HNRNPM, GALNT12, ARPC1B,
GDF10, U2AF1, CDC20, PNN, BTG2, FBL, TMEM70, PCDH9, LASP1, SFTPC, CALCA, LRRC17, SLC2A10, BCHE, DCPS, PARVB, CD93, ITPR3, OGN, CASP2, CAVIN1, MAGEA6, MYL1, NREP, SRPX2,
TMEM176B, MAF, CDC25B, GALNT10, ANXA6, PCCA, TRA2B, ZBTB20, CDCA4, EFEMP1, FOXO1, KANK2, UGT2B17, TSPO, EGR3, ALCAM, MTUS1, MB, KLF4, PLN, ISLR, EFHD2, CASP7, PRKCD, FHL1,
MYL2, ADGRA2, LAMA2, SLN, HLA-B, LANCL2, COL5A1, CALCRL, TNNT1, CTTN, ALDH1A1, CHP1, HSPA8, PWP1, TRABD, LAMA4, PRR7, SORBS1, ETS2, PTGIS, MCM5, SPON2, COL14A1, DPYSL3, TLR4,
CKM, PLA2G2A, MFAP2, LMNB1, ADO, EIF5A, CLDN7, TSPAN3, VCL, SFRP4, NRN1, EGR1, PSMD2, PCSK5, ACOT7, PTHLH, IMPA2, ECM1, CAV1, MCL1, DAPK1, KLHL41, VOPP1, COX7A1, KIAA0753,
FABP4, ANGPT1, RANBP1, KRT13, TUBB4B, RASL12, FN1, ZNF589, SMTN, ACKR3, FBXL12, THBS4, DICER1, CBFB, AKR1B10, SET, MAGEA12, ASPN, KRT19, ETS1, CES1, CBR3, SPHK1, HNRNPR, ITGA5,
LBP, TBC1D2B, MRPL4, HNRNPAB, TIE1, SCG5, MRPS28, MBD2, FADD, AKAP12, SELENOP, CCND1, PDAP1, IGFBP6, FGL2, GRK5, GBP1, OSR2, LIG1, NUP85, MN1, CPQ, RARRES2, DCTPP1, SRPX,
PDLIM2, PXDN, CHRDL1, BMP7, MSL1, F2RL1, ODC1, TGFB1, SRSF1, ADH1B, SORBS3, SAE1, PPP4R1, DDX17, PRELP, TTN, CSK, RHOC, FABP5, ANO1, EGR2, TNNC1, CALB1, JAK1, AHNAK,
XRCC6, GPNMB, POSTN, DPT, THBS2, STX10, ORM1, CX3CR1, CLTB, BNC2, ALDH1A3, ECM2, NOLC1, STK10, EMP1, ARHGEF40, DACT1, NUP50, NES, LSP1, ABCA6, DNM1, SERPINB2, TAGLN2, NLRP2,
TERF1, SPRR3, RTN2, HSD17B2, DUSP1, RAD23B, F12, TUBB, CD36, ID3, BMP2, ACD, WDR1, PTGER4, PSRC1, G3BP1, ABCA8, ALB, SDC2, ADA, SSR3, ACTA1

Down-regulated or lower (248):
ABCC3, ABHD4, ACAT2, ACSL3, ADAMDEC1, AGRN, AKAP9, ALDH3B1, ALOX5, ALOX5AP, APBA2, AQP3, ARPP19, ASRGL1, ATP2B1, ATP6V1D, AUTS2, AZU1, BANK1, BBOX1, BCAT1, BCL11A, BEX1, BHLHE41, BIRC3,
BTG3, C3, CA12, CCL19, CCNB2, CCP110, CCR7, CD3D, CD9, CDC42EP3, CDKN2A, CDKN2C, CEACAM6, CEP57, CETN2, CFB, CHI3L1, CHMP4A, CHMP5, CHPT1, CLCN3, CLDN10, CLGN, CLU, CNPY3,
COCH, COL11A1, COX7A2L, CP, CPM, CPVL, CREBL2, CRIPT, CSGALNACT1, CSPP1, CTH, CX3CL1, CXADR, CXCL10, CXCL11, CXCL14, CXCL9, CYP51A1, DDIT3, DEGS1, DEPTOR, DERA, DHCR24, DNAJB9, DNAJC6,
DNM3, DRC9, ELANE, ELOVL5, EMC3, EMC7, EVI2A, FADS1, FGFR3, FOLR1, FXYD2, GABRP, GALC, GLRX, GPRC5B, HLA-DMB, HLA-DQB1, HMGCR, HSPA2, HSPA4L, IDO1, IFI44L, IFIT3, IL2RB, IL7R,
INSIG1, INSR, IPO13, IRS2, ITGB4, ITK, KIF14, KLK5, KRT7, KYNU, LAP3, LCN2, LDOC1, LEF1, LGR4, LGR5, LIMCH1, LRIF1, LTF, LYPD1, MAMLD1, MANSC1, MEA1, MEIS2, MKNK1,
MNS1, MRPL33, MRPS16, MS4A3, MSLN, MSMO1, MUC16, NFE2L2, NOP10, NPAS2, NPY, NXN, OARD1, OLFM4, OPTN, ORMDL2, OTULINL, OXTR, P4HTM, PDE10A, PDZK1IP1, PEG10, PKP4, PLAAT3, PLAAT4,
PLAT, PLCB1, POLR1D, POLR2L, PPFIBP2, PPM1H, PRAME, PRRG1, PSAT1, PSPH, PTGDS, PTP4A1, PTX3, QPCT, RASGRP1, RBBP8, RBM34, RDH11, RFX5, RGS2, RHOB, RNF167, RNF5, RPL36, RSL24D1,
S100A9, SAR1B, SC5D, SCD, SCGB1D2, SDHAF3, SERPINA1, SERPINE2, SFRP1, SGMS1, SH3BGRL, SINHCAF, SLC1A1, SLC25A14, SLC27A2, SLC27A6, SLC35E3, SLC7A11, SLCO3A1, SORBS2, SOX9, SPA17, SPAG1, SPAG16, SPOCK2,
SQLE, STUB1, SUCO, SYNGR2, TBC1D8, TCN1, TES, TFPI2, TGFA, THAP10, TMEM123, TMEM135, TMEM14B, TMEM45A, TMEM59, TMEM63A, TMPRSS3, TOM1L1, TOMM20, TPP1, TRIB2, TRIB3, TRIM16, TRIM29, TSNAX,
TSPYL5, TTC17, TXNDC9, TZMP1, UCP2, UGT2B28, UQCRH, UQCRQ, VEGFA, WASHC4, WBP2, WDR45B, WDTC1, WNK1, WT1, YEATS4, ZBTB18, ZDHHC11, ZDHHC4, ZKSCAN1, ZMIZ2, ZNF277, ZNF91

Gene list: Candesartan-Cilextil
